Organism: Homo sapiens
Source: Enrichr library RNAseq Automatic GEO Signatures Human
Set type: genes differentially expressed between conditions of a GEO RNA-seq study

Up-regulated or higher (250):
BASP1, PHYH, LAMB1, COL5A2, RAB2A, ATP8B2, ARL4C, CDH6, PCDHB6, TMEM119, APPBP2, ADAMTS2, FOXN3, MXRA7, PAPSS2, MME, GNG11, SDC2, CCNE1, LIX1L, EIF3K, PEG3, ARMCX3, DYNC1H1, PITRM1,
PDGFD, PIK3R1, PITPNC1, IGFBP7, MSRB3, MTMR4, CSNK2A1, CDKN2B, FYN, EFEMP1, SIPA1L2, ZNF850, MXRA5, SRXN1, PEAK1, TUBA1A, UNC5C, HIPK2, SUSD5, ZNF568, ZDHHC4, TIMP3, OST4, LUM, HLA-B,
PRRX1, ZNF788P, PSMD8, FBXL7, UBA2, PEG10, HMCN1, H1-3, CRISPLD1, PNMA2, CD99, EBF1, GUCY1B1, TBCB, SPOCK1, ACTA2, MAGEA3, PSMF1, C14orf132, FHAD1, IL11, H2AZ2, COL14A1, KIT, SEC14L1,
ZHX1, UTRN, KDELR2, P3H1, OLFML2A, GS1-600G8.4, TRAM2, ANKRD50, PLIN2, FKBP1A, DPY19L1, AXL, LDLRAD4, POSTN, GALNT10, FGFR1, SNAI2, ALPK2, NANS, KIF1B, PCDH18, COL3A1, ZSCAN31, BEX1, ARSD,
PHTF2, ACOX1, MAGED1, SVEP1, FAT3, ZEB1, ARSJ, COL12A1, NID1, PCDHB7, EDIL3, ADGRL3, ZNF699, TBX3, VIT, ITGA4, PNMA1, TMED10, SRP68, CLTC, ITGA11, CREB3L2, PSMC5, MMP16, FAM171B,
MAP1B, PCDH7, LAMA2, DZIP1, ZNF585B, SAMD9L, REEP1, CCNI, DPY19L3, COL6A3, ADORA2B, ABCB6, NDN, GPNMB, DPYD, CTHRC1, TGFBI, SLITRK5, EML1, MAGED2, IGHVII-44-2, MEST, TRIO, NT5E, FBN2,
UQCRFS1, HEG1, DIP2C, WDFY1, SUSD4, CEP170, DCAF7, IFI44, RSU1, BNC2, COXFA4, SERPINE2, CRIM1, LAPTM4A, IL7R, IL1R1, GATD3, PTEN, GNA13, SPARC, TNIK, ANXA6, COLEC12, DKK3, UBR7,
HLA-A, LNPEP, GNG4, ADAMTS5, STK17B, IGF2BP3, FAT4, CACNA2D1, SEMA3C, RBMS3, EIF4A3, PRKCA, FBN1, TANC2, POP4, NPR3, NLGN4X, PRSS23, PLAA, KCNE4, CTNNAL1, MYO10, TNRC6C, ZNF569, TPM1,
F2R, ELAVL2, NPC2, SEMA5A, GSPT2, SUMO2, RHOBTB1, SEPTIN6, SYNC, DOCK10, MRPS30, GHR, H2BC3, OXCT1, ZFHX4, CUL4B, SMARCA1, COL4A1, SLC1A3, DDR2, FARP1, HYCC1, CD109, PTX3, MYBL1,
CPA4, LIFR, SGCB, MSI2, MAGEC2, LTBP1, TIMP2, RNF144A, VCAN, ATXN3L, LAMP2, NNT, GLI3, VIM, SGCE, PMP22, DHRSX, RHOBTB3, TENM2, MID1, KCTD12, ADGRL2, TDRD12, RPS14, ACTR2

Down-regulated or lower (250):
ADGRF1, AFDN, ALDH1A3, ALOX12P2, ANKRD36C, ANO1, ANXA3, ARHGAP11B, ARHGAP32, ATP1B1, ATP6V1B2, ATP8B1, B2M, BACE2, BIRC3, BMAL2, BNC1, C3, CCDC71L, CCL20, CCL3, CCL4, CCNL1, CD24, CD9,
CDCA7L, CDCP1, CDH1, CDH13, CDH3, CFB, CLDN1, CMAS, CMTM4, CNTNAP2, CNTRL, COL8A1, COXFA4L3, CXCL1, CXCL2, CXCL3, CXCL6, CXCL8, DCBLD1, DDX60L, DHCR24, DSC2, DSC3, DSG2, DSP,
DUSP16, DUSP4, EDN1, EFNA1, EHF, EIF3C, ELF3, EMP1, EPCAM, ERBB3, ERMP1, ERRFI1, ESRP1, ETNK1, ETV6, EXPH5, F11R, F3, FADS1, FADS2, FANCA, FBXO32, FDCSP, FDFT1, FERMT1,
FGFR1OP2, FLT1, FZD3, FZD6, GALNT3, GALNT6, GCNT1, GDA, GJA5, GNAQ, GOLGA8A, GPD2, GPRC5A, GRAMD1B, GREM1, GRHL2, GSAP, HEPHL1, HSD17B2, IL18, IL1A, IL1B, IL1RN, IL20, IL24,
IL36G, INHBA, IRF6, ITGA1, ITGA2, ITGB6, ITGB8, KCNK1, KIF21A, KLF5, KMO, KRAS, KRT5, KRT6B, KYNU, LAMA3, LAMC2, LCN2, LCP1, LGALS8, LIPG, LRATD2, LRRC37A4P, LRRC8B, MACC1,
MAL2, MAP3K8, MAP7, MARCHF7, MBTPS1, MCTP1, MCTP2, MFSD6, MGST1, MOCOS, MPZL2, MSMO1, MTHFD2L, MTUS1, MYO5B, MYO5C, N4BP1, NCEH1, NCK1, NCOA7, NEDD4L, NEDD9, NFKBIZ, NID2, OCLN,
OLR1, OVOS2P, PAPPA, PATJ, PGLYRP4, PHKA1, PHKB, PI3, PLAT, PLAU, PLSCR1, PPBP, PRDM1, PRKAR2B, PRRG4, PRXL2A, PTGS2, PTPRM, PXYLP1, RALGAPA2, RAPGEF5, RARRES1, RBM47, RBMS1, RBMS2,
RBP1, RDH10, RHOV, RIMKLB, RIMS2, RP11-544M22.13, RP11-726G1.1, RP5-862P8.2, S100A14, S100A16, S100A2, S100A7, S100A8, S100A9, SAA2, SAT1, SAV1, SCD, SERPINA3, SERPINB1, SERPINB2, SERPINB3, SERPINB4, SERPINB5, SERPINB7,
SERPINB8, SGPP2, SH3TC2, SH3YL1, SHROOM3, SINHCAF, SLC11A2, SLC25A37, SLC39A8, SLC43A3, SLC44A1, SLC6A15, SLC7A6, SLFN5, SLPI, SMOC1, SOD2, SPG11, SQOR, ST6GAL1, ST6GALNAC5, STAG1, STARD4, STC2, STEAP4,
TACSTD2, TC2N, TCIM, TGFA, TGFB2, THBS1, TIFA, TJP1, TM7SF3, TMEM154, TMPRSS2, TMPRSS3, TNFAIP3, TNFAIP6, TP53, TPD52, TTC39B, UGT8, USP53, VGLL3, VNN1, WNT5A, ZDHHC21, ZMYM2, ZNF185

Gene list: Transciptome 18 Breast Llines GSE152102 3
Study: GSE152102
